Gene list: LJP006 A549 24H-ZSTK-474-10
Species: Homo sapiens
Database: Enrichr library LINCS L1000 Chem Pert
Set type: genes differentially expressed after treatment with a drug or compound
Resource: https://clue.io/

Up-regulated or higher (118):
ABCC3 AGR2 ALDH5A1 AOX1 APLP2 APOD ASS1 BNIP3L CAMK2N1 CCND2 CCNG2 CD55 CFB CHGB CHN2 CPD CPM CST3 CXADR CYP1B1 DNAJC12 DNAJC6 DOCK9 DST DUSP4
DUSP5 DUSP6 EEF1A2 EFEMP1 EFNA1 EGFR EMP1 EPS8 ETHE1 F13A1 FAXDC2 FGG FNBP1 GALC GATAD1 GCNT3 GOLGA8B GRN HBP1 HEBP1 HLA-E HSD17B11 IDS IGBP1 IMPDH2
IRS2 ITGA3 KCNJ2 KCNN4 KCTD12 LDLR LEPR LGALS3 LGALS3BP LGALS8 LIMCH1 LTA4H LTBP3 LXN MAN1C1 MAOA MET MGLL MMP7 MTMR11 MYOF NPEPL1 NT5E ORAI3 OSMR
P4HTM PAM PAPSS2 PDCD4 PDZK1IP1 PF4 PLAU PLCB1 PNMA2 PPBP PPL PROS1 PSD3 PTPRE RASSF2 RBM34 RELB RNF24 RPS6KA2 SLC12A2 SMAD3 SPOCK1 STEAP3 SULT1A1 SULT1A2
SYBU SYT17 TF TFPI TFPI2 TGFBI TGFBR2 TGM2 TIMP1 TIPARP TM4SF1 TPBG TPCN1 TRAPPC6A TRIM8 TST TXNIP WNK1

Down-regulated or lower (135):
- AEBP1 (AE binding protein 1)
- ANP32E (acidic nuclear phosphoprotein 32 family member E)
- APOBEC3B (apolipoprotein B mRNA editing enzyme catalytic subunit 3B)
- ASF1B (anti-silencing function 1B histone chaperone)
- ASPM (assembly factor for spindle microtubules)
- ATAD2 (ATPase family AAA domain containing 2)
- AURKA (aurora kinase A)
- AURKB (aurora kinase B)
- AUTS2 (activator of transcription and developmental regulator AUTS2)
- BIRC5 (baculoviral IAP repeat containing 5)
- BRCA1 (BRCA1 DNA repair associated)
- BUB1 (BUB1 mitotic checkpoint serine/threonine kinase)
- CCL5 (C-C motif chemokine ligand 5)
- CCNA2 (cyclin A2)
- CCNF (cyclin F)
- CDC25A (cell division cycle 25A)
- CDC42 (cell division cycle 42)
- CDC6 (cell division cycle 6)
- CDC7 (cell division cycle 7)
- CDCA3 (cell division cycle associated 3)
- CDCA8 (cell division cycle associated 8)
- CDK1 (cyclin dependent kinase 1)
- CDKN3 (cyclin dependent kinase inhibitor 3)
- CENPA (centromere protein A)
- CENPE (centromere protein E)
- CENPF (centromere protein F)
- CENPN (centromere protein N)
- CEP55 (centrosomal protein 55)
- CHEK2 (checkpoint kinase 2)
- CHORDC1 (cysteine and histidine rich domain containing 1)
- CKS1B (CDC28 protein kinase regulatory subunit 1B)
- CKS2 (CDC28 protein kinase regulatory subunit 2)
- COL3A1 (collagen type III alpha 1 chain)
- CSRP2 (cysteine and glycine rich protein 2)
- CSTA (cystatin A)
- CXCL14 (C-X-C motif chemokine ligand 14)
- CXCL9 (C-X-C motif chemokine ligand 9)
- DBF4 (DBF4-CDC7 kinase regulatory subunit)
- DHFR (dihydrofolate reductase)
- DLGAP5 (DLG associated protein 5)
- DSCC1 (DNA replication and sister chromatid cohesion 1)
- DTL (denticleless E3 ubiquitin protein ligase adapter)
- E2F8 (E2F transcription factor 8)
- EAF2 (ELL associated factor 2)
- EIF4EBP1 (eukaryotic translation initiation factor 4E binding protein 1)
- ESPL1 (extra spindle pole bodies like 1, separase)
- EXO1 (exonuclease 1)
- EZH2 (enhancer of zeste 2 polycomb repressive complex 2 subunit)
- FABP5 (fatty acid binding protein 5)
- FANCI (FA complementation group I)
- FEN1 (flap structure-specific endonuclease 1)
- GAL (galanin and GMAP prepropeptide)
- GGH (gamma-glutamyl hydrolase)
- GINS1 (GINS complex subunit 1)
- GINS2 (GINS complex subunit 2)
- GINS3 (GINS complex subunit 3)
- GTSE1 (G2 and S-phase expressed 1)
- GUCY1A1 (guanylate cyclase 1 soluble subunit alpha 1)
- HAT1 (histone acetyltransferase 1)
- HJURP (Holliday junction recognition protein)
- HMGB2 (high mobility group box 2)
- HMMR (hyaluronan mediated motility receptor)
- HOXC6 (homeobox C6)
- IDO1 (indoleamine 2,3-dioxygenase 1)
- IGHM (immunoglobulin heavy constant mu)
- IGKC (immunoglobulin kappa constant)
- IGL (immunoglobulin lambda locus)
- IMPA2 (inositol monophosphatase 2)
- JCHAIN (joining chain of multimeric IgA and IgM)
- JMJD6 (jumonji domain containing 6, arginine demethylase and lysine hydroxylase)
- KIF14 (kinesin family member 14)
- KIF18B (kinesin family member 18B)
- KIF20A (kinesin family member 20A)
- KIF4A (kinesin family member 4A)
- KPNA2 (karyopherin subunit alpha 2)
- LMNB1 (lamin B1)
- LRRC15 (leucine rich repeat containing 15)
- MAD2L1 (mitotic arrest deficient 2 like 1)
- MARS1 (methionyl-tRNA synthetase 1)
- MCM10 (minichromosome maintenance 10 replication initiation factor)
- MCM4 (minichromosome maintenance complex component 4)
- MELK (maternal embryonic leucine zipper kinase)
- MIS18A (MIS18 kinetochore protein A)
- MKI67 (marker of proliferation Ki-67)
- MTHFD2 (methylenetetrahydrofolate dehydrogenase (NADP+ dependent) 2, methenyltetrahydrofolate cyclohydrolase)
- MYBL2 (MYB proto-oncogene like 2)
- MYCBP (MYC binding protein)
- NCAPG (non-SMC condensin I complex subunit G)
- NCAPG2 (non-SMC condensin II complex subunit G2)
- NDC80 (NDC80 kinetochore complex component)
- NEK2 (NIMA related kinase 2)
- NUDT1 (nudix hydrolase 1)
- OIP5 (Opa interacting protein 5)
- ORC6 (origin recognition complex subunit 6)
- PARP2 (poly(ADP-ribose) polymerase 2)
- PBK (PDZ binding kinase)
- PHGDH (phosphoglycerate dehydrogenase)
- PI3 (peptidase inhibitor 3)
- PIMREG (PICALM interacting mitotic regulator)
- PLK1 (polo like kinase 1)
- POLA2 (DNA polymerase alpha 2, accessory subunit)
- PRAME (PRAME nuclear receptor transcriptional regulator)
- PRC1 (protein regulator of cytokinesis 1)
- PTGDS (prostaglandin D2 synthase)
- RAD51 (RAD51 recombinase)
- RCAN1 (regulator of calcineurin 1)
- RFC2 (replication factor C subunit 2)
- RFC4 (replication factor C subunit 4)
- RFC5 (replication factor C subunit 5)
- RPA3 (replication protein A3)
- RRM2 (ribonucleotide reductase regulatory subunit M2)
- SFN (stratifin)
- SGCB (sarcoglycan beta)
- SHCBP1 (SHC binding and spindle associated 1)
- SMC4 (structural maintenance of chromosomes 4)
- SNRNP25 (small nuclear ribonucleoprotein U11/U12 subunit 25)
- SNRPG (small nuclear ribonucleoprotein polypeptide G)
- SPAG5 (sperm associated antigen 5)
- SPC25 (SPC25 component of NDC80 kinetochore complex)
- STEAP1 (STEAP family member 1)
- SUV39H1 (SUV39H1 histone lysine methyltransferase)
- TACC3 (transforming acidic coiled-coil containing protein 3)
- TDO2 (tryptophan 2,3-dioxygenase)
- TIMELESS (timeless circadian regulator)
- TK1 (thymidine kinase 1)
- TMSB15A (thymosin beta 15A)
- TOP2A (DNA topoisomerase II alpha)
- TPX2 (TPX2 microtubule nucleation factor)
- TRIP13 (thyroid hormone receptor interactor 13)
- TSPAN13 (tetraspanin 13)
- TTK (TTK protein kinase)
- UBE2C (ubiquitin conjugating enzyme E2 C)
- VRK1 (VRK serine/threonine kinase 1)
- YKT6 (YKT6 vesicular SNARE protein)
- ZWINT (ZW10 interacting kinetochore protein)
